# MCF7 CAPECITABINE 100NM 24H

Organism: Homo sapiens
Source: Enrichr library Sciplex Drug Perturbation Signatures 2025
Set type: genes differentially expressed after treatment with a drug or compound
Resource: https://jaspar.elixir.no/

Up-regulated or higher (497):
ABCC5, ACAP3, ACBD6, ACVR1, ACYP2, ADAM22, ADAMTS19, ADAR, ADRM1, AEBP2, AGAP1, AKAP9, ANAPC11, ANK3, ANKLE2, ANKRD11, ANXA4, AP1G1, AP2M1, APBB2, APOLD1, ARCN1, ARHGAP11B, ARHGAP18, ARHGAP21,
ARHGAP24, ARHGEF28, ARHGEF3, ARID2, ARID4A, ARL6IP1, ARMC9, ARRDC1, ARTN, ASPM, ATF5, ATG7, ATL3, ATP13A2, ATP5F1A, ATP5F1E, ATP6V0B, ATP6V0E1, ATRN, ATXN1, ATXN7, ATXN7L1, B2M, BABAM2, BACE1,
BAZ1B, BCAS3, BPTF, BRAF, BRCA2, BRCC3, BRD4, BRI3BP, BRMS1L, BTBD2, CALCR, CALM2, CAMKMT, CAMSAP2, CAMTA1, CAND1, CARM1, CASK, CASKIN2, CASP8, CBFA2T2, CBL, CCNB1, CCSER2, CDC37,
CDK14, CDV3, CEMIP2, CENPE, CEP350, CEP95, CERS2, CHST12, CKAP4, CLASP2, CLEC16A, CLINT1, CLTC, CMC2, CMTM4, CNKSR3, CNOT10, COBL, CPA6, CPSF2, CST3, CUEDC1, CUL2, CUX1, CYBA,
DCAF10, DCAF7, DCDC2, DCP1A, DCPH1, DEK, DERL1, DESI2, DFFA, DGKD, DHCR7, DHX29, DIAPH3, DIDO1, DIP2A, DIP2C, DIPK2A, DNAAF5, DNAJC11, DNAJC13, DNMBP, DNMT1, DRAM1, DROSHA, DUSP18,
DYNLL1, DYRK1A, ECHS1, ECI1, EEF1A2, EEIG1, EHMT1, EIF2AK1, EIF2AK2, EIF3H, EIF4G3, EIF5B, ELF2, EMC3, EMP2, ENSA, EP400, EPB41L5, EPHA6, EPS15, EPS15L1, ERC1, ERMP1, ESR1, EXOC4,
EXOC6, EXOC6B, FAM217B, FBP1, FBXO11, FBXO42, FBXW7, FGF12, FLNB, FREM2, GAN, GAPVD1, GART, GAS2L3, GCC2, GDI2, GEN1, GFRA1, GIGYF2, GLI3, GMDS, GMPS, GNA12, GNAS, GNGT1,
GOLM2, GPATCH2, GPC6, GPHN, GPX4, GREB1L, GRINA, GTF2I, GYS1, H2BC5, HACD3, HACL2, HADHA, HARS1, HDGF, HECTD1, HELZ, HERC4, HMGB1, HNRNPL, HRNR, HS2ST1, HS6ST1, HSP90AA1, HSPB1,
IDH3G, IFI27, IFI6, IFT43, IGFBP4, ILF3, INTS2, IREB2, IRS1, ISG15, ISOC1, ITFG2, JMJD1C, KAT6B, KIAA0319L, KIAA0513, KIF14, KIF16B, KIF21A, KIF5B, KMT2E, KMT5B, KRT10, KRT18, KRT19,
KRT8, LARGE1, LARP1, LGALS3BP, LLGL2, LOC112694756, LPGAT1, LPIN1, LRCH3, LRRC41, LRRC58, LSG1, LTAP1, LTN1, MACC1, MACROD2, MAD1L1, MAGI3, MALRD1, MAP2K2, MAP3K2, MAP3K20, MAP3K3, MAVS, MBOAT7,
MCCC2, MCM5, MDM2, MED13, MEPCE, MLXIP, MON1B, MON2, MPHOSPH10, MPP2, MRPL41, MRTFB, MSH3, MSI2, MSRA, MTDH, MTG2, MTMR4, MTOR, NBEA, NBEAL1, NCAM2, NCAPD2, NCOA1, NCOA3,
NDRG3, NDUFAF6, NDUFB11, NDUFS1, NDUFS8, NEDD4L, NELL2, NFAT5, NFATC3, NFE2L2, NIN, NINL, NONO, NPLOC4, NPM1, NPNT, NR2F2, NRG3, NSD2, NSF, NT5DC2, NUCKS1, NUMB, NUP210L, NUSAP1,
NVL, ODF2, OGDH, OTUD7B, P3H1, PA2G4, PACS1, PARN, PATJ, PCDH9, PCDHB16, PCYOX1, PDIA5, PDZD8, PEAK1, PERP, PGP, PGR, PHACTR2, PHF6, PKIB, PKNOX1, PKP4, PLEKHA7, PLOD2,
PLXDC2, POLA1, POLDIP3, PPM1D, PPP1R10, PPP1R21, PPP4R3A, PREPL, PREX1, PRKRA, PRKRIP1, PRPF3, PRR11, PRR14L, PRRC2C, PSD3, PSMA3, PSMA7, PSMB7, PSMD2, PTBP3, PTEN, PTPRG, PTPRK, PUM3,
RAB2A, RAB3GAP1, RAD21, RANBP10, RAPGEFL1, RASEF, RBM4, RBM6, RERE, RETREG3, RGS6, RHOBTB3, RIGI, RNF10, RNF138, RNF24, RNF43, ROCK2, RPL14, RPL32, RPS10, RPS14, RPS15, RSRC1, RTN4,
RUVBL2, S100A11, SASH1, SCAF8, SCAMP4, SCLT1, SCUBE2, SDC1, SEC23IP, SEC24B, SEC31A, SECISBP2, SET, SFXN2, SH3D19, SHANK2, SHROOM3, SIPA1L3, SKA2, SLC12A2, SLC25A21, SLC25A3, SLC25A36, SLC30A5, SLC39A6,
SLC44A1, SLC44A2, SLCO3A1, SLTM, SMC4, SMG1, SNRPB, SNRPD3, SNW1, SNX1, SORT1, SPATS2, SPATS2L, SPG7, SPOPL, SPTSSB, SQLE, SRP14, SRPK2, STARD10, STAT1, STC1, STK38, STK39, STX16,
STX5, SUFU, SUGP2, SUMO2, SUPT3H, SYDE2, SYMPK, TADA2A, TAOK1, TAPBP, TASOR, TBC1D5, TBC1D9, TBX2, TCFL5, TENM1, TET3, THOC7, THSD4, TKT, TM7SF3, TM9SF4, TMBIM4, TMED3, TMEM117,
TMEM170A, TNKS2, TOP2A, TOR1AIP1, TPD52, TPGS1, TPX2, TRAPPC10, TRAPPC9, TRPS1, TTC17, TTC3, TTLL10, TUBA1B, TUBB4B, TUBD1, UBE2D2, UBE2E1, UBE3C, UBE4A, UBXN7, URI1, USP42, USP45, USP8,
VAV3, VCP, VKORC1L1, VPS13B, VPS45, WBP1L, WDR59, WNK1, XBP1, YARS1, YTHDF1, YY1, ZC3HAV1, ZFAND3, ZFR, ZMAT2, ZMYM5, ZNF217, ZNF623, ZNF652, ZNF714, ZNFX1

Down-regulated or lower (499):
AARS1, ABCA12, ABL1, ACAD9, ACBD5, ACOT8, ACSL3, ACTG1, ACTN1, ACTN4, ADCY1, ADGRG6, AFF4, AGO2, AGR2, AHCTF1, AHNAK, AKAP13, ANKIB1, ANKRD28, AOPEP, APOD, APPBP2, APRT, AREG,
ARFGEF1, ARFGEF2, ARID1B, ARID3A, ARPC2, ARSD, ASCC1, ASH1L, ATAD2, ATAD2B, ATP9A, ATXN7L3B, B4GALT1, BBX, BCAS4, BCL2, BMP7, BMPR2, BTAF1, BTBD9, C2CD5, CABLES1, CANX, CAPN8, CAPZB,
CBX4, CCDC6, CCNT1, CD58, CD81, CDC42BPB, CDK17, CELSR1, CHD7, CKAP5, CLDN3, CLIC4, CLIP1, CLSTN1, CMSS1, COL18A1, COPE, COX6C, CSE1L, CTNNA3, CUL1, CYB561, CYFIP1, DDX17, DDX42,
DDX6, DEGS2, DENND4C, DHX40, DLC1, DLG5, DLGAP3, DNASE1L1, DNMT3A, DOP1B, DPY19L4, DSCAM, DSPP, DSTN, DYNC1H1, EEF1B2, EEF2, EEIG2, EGR1, EIF2S1, EIF2S3, EIF4G1, ELAPOR1, ELP2, ENO1,
ENOSF1, EPHA4, ERBIN, ERLIN2, ERRFI1, ESYT1, ETF1, EVI5, EVL, FAF2, FAM174B, FANCA, FANCI, FASN, FAU, FBXL17, FGF13, FHIT, FLNA, FN1, FOXK1, FOXO1, FOXP1, FRMD5, FUBP3,
FZD6, FZR1, GABPB2, GALNT15, GAPDH, GATA3, GFPT1, GLCCI1, GNA13, GNA14, GNAQ, GNPDA1, GOLGA4, GON4L, GPATCH8, GPCPD1, GPRC5A, GREB1, GSE1, H3-3B, HACD2, HAT1, HDAC8, HDGFL3, HEATR1,
HEATR5B, HECTD4, HERC2, HIF1A, HLCS, HMCN1, HNRNPUL1, HOOK2, HS3ST3A1, HSP90B1, HSPA5, HUWE1, IARS1, IBTK, ICA1, IDS, IGF1R, IGFBP5, IGSF1, INPP4B, IPO5, IQGAP1, IRF2BP2, ITGAV, ITGB4,
ITPRID2, ITSN2, JAK2, JUP, KAZN, KDM2A, KHDC4, KIF13A, KIF27, KLHDC10, KRT80, KYNU, LAMC1, LAPTM4B, LDLR, LDLRAD4, LMAN2, LMNA, LONRF2, LPP, LRIG1, LRMDA, LRP1B, LRPPRC, LRRFIP2,
LYPD3, MACF1, MACROD1, MAML3, MAN1A2, MAN2C1, MAP2K4, MAP3K1, MAP4, MAP4K3, MAPK1, MAPK8, MAST2, MAU2, MBTPS1, MCM10, MED13L, MEIS1, METTL2A, METTL8, MGP, MIA2, MIDEAS, MIS18BP1, MKLN1,
MLH3, MORF4L1, MREG, MRPS18B, MRTFA, MTSS1, MUSK, MYH9, MYL12A, MYO1B, MYO5A, MYSM1, MZT2B, NAV2, NCOA2, NDUFA1, NEBL, NECTIN2, NFATC2, NFIB, NOP58, NOS1AP, NOTCH2, NPAS3, NR4A1,
NR6A1, NRCAM, NRIP1, NRP1, NSD1, NT5C3A, NTN1, NUCB1, NUP210, NUP62, OCIAD1, OGA, OGFR, OTUB1, P4HB, PABPC1, PAFAH1B1, PARD3B, PARD6B, PARP4, PAWR, PBX1, PCBP2, PCNT, PDIA3,
PDIA4, PDIA6, PDXDC1, PHC3, PHF20, PIEZO1, PIGL, PIP4K2A, PITPNC1, PJA2, PLCB1, PLEC, PLEKHA6, PNISR, POLR2L, PPIP5K2, PPM1E, PPM1G, PPP2R2D, PPP6R2, PRICKLE2, PRKAG1, PRKAG2, PRKAR1A, PRKCE,
PRKCH, PRKDC, PRLR, PRRC2B, PRRT3, PSEN1, PSMC5, PTBP2, PTGES2, PTPRE, PTPRF, PTPRS, PUM1, R3HDM2, RAB10, RAB1B, RAB31, RAB5A, RAB7A, RABEP1, RACK1, RAD18, RAD51B, RAI1, RALY,
RBFOX2, RBL1, RBM25, RBM47, RCOR1, RDX, RHPN2, RIPK1, RMND1, RMND5B, RNASEH2A, RNF19A, RNLS, RPL12, RPL13A, RPL15, RPL18, RPL3, RPL30, RPL34, RPL35, RPL35A, RPL39, RPL7, RPL8,
RPL9, RPLP0, RPLP1, RPRD2, RPS11, RPS16, RPS17, RPS2, RPS21, RPS25, RPS27A, RPS29, RPS6, RPS6KB1, RPS7, RSBN1L, RUNX1, RXRA, RYBP, SAMD1, SAMD12, SCFD1, SDK1, SEC11A, SEC24D,
SEMA3B, SEMA3C, SEPTIN6, SEPTIN9, SERINC5, SERPINA3, SETDB1, SFPQ, SFXN1, SGMS1, SGPP1, SHISA9, SKIC3, SKIL, SKP1, SLC1A5, SLC25A24, SLC25A25, SLC2A10, SLC38A1, SLF1, SLX4IP, SMAD2, SMARCC1, SMIM14,
SMURF2, SMYD3, SPNS1, SPOP, SPPL2A, SRBD1, SRRM1, SSBP2, SSR1, ST3GAL1, STAG2, STAU1, STK24, STRBP, STT3B, SULF2, SYNE2, SYNJ2, SYNJ2BP, SYTL2, TANC2, TBL1X, TECPR2, TENM3, TET2,
TGOLN2, TIAM1, TLE1, TM7SF2, TMEM120B, TMEM150C, TMEM164, TMEM209, TMX4, TNRC6A, TOM1L1, TOM1L2, TOMM20, TONSL, TOP1, TP53, TPI1, TPM4, TPT1, TRA2A, TRERF1, TRIM24, TRIM25, TRIM33, TRIM37,
TRIP11, TSTD1, UBA1, UBAP2, UBB, UBE2D3, UBE3A, UBE4B, UBN1, UBTF, UCP2, UGDH, UHRF2, ULK1, ULK2, UQCRC2, USP3, USP32, USP34, USP37, USP43, USP6NL, UTRN, VAPB, VCL,
VEZF1, VEZT, VIRMA, VMP1, VPS28, WSB1, XPO1, XRCC5, YIPF2, YLPM1, YTHDC1, YWHAE, YWHAZ, ZBTB10, ZBTB35, ZC3H18, ZDHHC9, ZMYM2, ZMYND8, ZNF516, ZNF609, ZNF638, ZNF785, ZNRF1
